# CYSLTR1

Organism: Homo sapiens
Source: Harmonizome dataset LINCS L1000 CMAP CRISPR Knockout Consensus Signatures
Set type: gene perturbation
Association: gene-gene associations by differential expression of gene A following perturbation of gene B
Measurement: gene expression by L1000 assay

cysteinyl leukotriene receptor 1. This gene encodes a member of the G-protein coupled receptor 1 family. The encoded protein is a receptor for cysteinyl leukotrienes, and is involved in mediating bronchoconstriction via activation of a phosphatidylinositol-calcium second messenger system. Activation of the encoded receptor results in contraction and proliferation of bronchial smooth muscle cells, eosinophil migration, and damage to the mucus layer in the lung. Upregulation of this gene is associated with asthma and dysregulation may also be implicated in cancer. Alternative splicing results in multiple transcript variants. [provided by RefSeq, Aug 2013] (NCBI Entrez Gene Database, 10800)

Increased expression (250):
ADO, SPRED2, FABP7, HSPA1A, EGR2, BHLHE41, TCTA, POSTN, SERPINA1, MVP, TSPAN8, KRT14, MICAL2, THBS2, OXTR, COPS7A, PADI2, HERPUD1, GNAS, TNFAIP3, CEMIP, SEMA5A, INHBA, LAMC2, IMPDH2,
GDI2, PMP2, PRKCA, SERPINA3, ZYX, SMAD2, CAPN3, LBH, TNFSF10, TM4SF1, FKBP11, SHTN1, FOSL2, RUNX1, WDR7, SH3BP4, AHCY, SLC26A3, SMARCA2, NEDD9, DOK5, CH25H, SORBS3, ZMAT3, NRBF2,
CYP27B1, RRAGA, HAUS4, HLA-B, ADGRE5, ZIC1, IL6R, RFTN1, PLGRKT, IRS2, PLAUR, CAPNS1, TNFRSF10B, APOLD1, FXR1, RELB, ABCG2, OXA1L, CDH1, MYH9, MAFF, SLC25A6, DSP, PLIN3, TP53I3,
KDSR, TMEM204, RBKS, CX3CR1, MALT1, ACTA2, DIPK1A, RGS10, ABHD4, HNMT, NCOR2, GPX7, CD74, ANXA11, PAPSS2, XBP1, ATOX1, NANS, PEG3, C1orf54, ATP1A1, BPIFA1, ERGIC3, CLDN8, ATP6V0E2,
CLTB, NUAK1, RAMP1, PPDPF, CEBPB, CREB3L1, ARMCX6, CCND1, ETHE1, EIF3F, NHS, PHB2, FBL, MSLN, CNIH3, S100A10, EPRS1, A2M, ZNF365, RNF128, CCT4, RNPS1, TAPBP, SLC1A1, VGLL4,
MUC5B, PABPC3, GPR137B, SF3A2, LETMD1, PITX3, THBS1, TXLNA, LASP1, ODAM, FIS1, SERPINI1, ACP6, ELF5, TNIP1, UGT2B28, POPDC3, CAPG, GPRC5A, FXYD3, EEIG1, PIK3CD, CXCL8, PHLDA2, PDE4DIP,
TAF10, BMP7, FGF1, IGBP1, PRKCQ, MARCKSL1, DNAJB2, QPCT, CLDN10, SLC67A1, ANO10, SLC6A1, RUNX3, JAK1, SLC2A3, TIMP3, ACAA1, PSMB8, CDC123, AQP3, LAMB3, KRT5, PLSCR3, OLFML2A, MTIF2,
CSTB, PTTG1IP, KIF3B, GPRC5B, LMO2, COX4I1, DNAJC12, RPL14, TEX261, SF3A1, HSPH1, ISG20, KCNJ16, ARCN1, DDX11, HLA-DRB1, SLC35D2, TYRP1, UQCRC1, RALB, OPTN, RGCC, TEX10, BBLN, CLNS1A,
MT2A, RASSF2, MLANA, RSL1D1, SERPINF1, PARVB, ECPAS, LTBP2, PLEKHB1, TBX2, SLC18A1, MT1H, GSTZ1, UGT2B17, AMDHD2, RPS26, RPL36, MAGED2, PKM, KRT17, AKIRIN1, HSD11B2, HMGA1, NPC2, ATXN1,
MRPS33, COL11A1, PEBP1, CNOT4, INPP4B, GRIA1, DYRK4, LALBA, TRAF3IP2, KARS1, FNBP1, CSPG5, CCDC170, CXCL5, PARN, SRRD, PLA2G10, ATP6V1H, VDAC2, TARP, PEX12, SDC4, IL1RAP, PPA1, PSMB5

Decreased expression (248):
SSBP2, CFD, S100A8, FABP4, S100A9, CLU, ALOX5, FHL1, ADIRF, G0S2, NMU, PRKAR2B, NTS, LYZ, ID1, FCGR2B, PCP4, CRISP3, FOXF1, CAV1, CLEC2B, MAP7, TXNIP, HSPB1, HSPB8,
CHIC2, NFATC3, DNAJA3, HBB, PLA2G2A, ADH1B, ADIPOQ, CPA3, AKAP8, GNG11, HS2ST1, CXCL11, BLNK, TMSB15A, DES, PDLIM3, PLIN1, ALDH3A2, BMP4, HHEX, AKR1B10, CITED2, CLGN, CCNG2, CXCL10,
CYBB, MEIS2, S100A4, CHAC1, C7, PPL, CHRDL1, VTCN1, PAFAH1B1, AGPAT5, PDGFRA, SLC38A1, ZDHHC11, TENT4A, ACKR3, TSPAN12, CD36, POLR2D, CILP, NPM3, TSPAN7, TPSAB1, SRC, CD69, RARRES2,
ACTG2, NR2F1, DSE, BANK1, ITGA8, EIF4G1, FZD6, COL4A5, IFI44L, RHOBTB3, PSCA, SRSF1, CSGALNACT1, CSRP3, DUSP1, SFRP1, RFC5, HMGN5, CD320, MACROH2A1, FABP5, CALD1, CXCL9, FSTL1, MYO5C,
HPGD, TRA2A, CHI3L1, RPL10, TBC1D9, SLBP, RNASE1, PGGHG, PTGER4, PPARG, ADGRL2, NPR3, FAM13A, NINL, NREP, WSB1, TNNT1, SST, LMNB1, GUSBP3, CD40, IDO1, ZDHHC13, PPP1R1A, SAP30,
ADAM9, BCHE, REV1, PCGF3, CXCR4, CTBP1, NEAT1, CNN3, ITPR1, CSTA, PDGFRL, HS3ST1, FLRT3, SLC6A8, DDX3X, RSAD2, CREB1, S100P, DDX60, CTSC, GPR37, DPT, CEACAM6, MAD2L1, THAP9-AS1,
HERC5, XAF1, FBXL5, NBPF10, TMEM100, ABCD3, UBE2G1, RESF1, ATP1A2, AIMP1, TMEM106C, ID4, CDKN1C, GATM, GUCY1A1, LGALS13, GALNT7, NBEA, PLBD1, PLN, SRSF10, S100A12, CDC7, LCN2, IFT57,
P2RX1, EREG, PPA2, ZEB1, MS4A1, ITGB3BP, MBOAT2, LMO3, CIDEC, SRP9, STIP1, MUC6, PAX6, LIPF, FRZB, ADARB1, TMEM47, FBLN1, GBE1, PROM1, HOXC6, GET1, CST6, SLC38A2, PPP1R3C,
CAV2, GDPD3, RND3, CCNL2, ARGLU1, CPE, OXCT1, PAX5, EFEMP1, CDK11A, HLA-DMB, IGFBP5, MYOC, SUB1, FUBP1, ELANE, CD9, PPP4R3A, PTPN13, P2RX5, HNRNPA0, ZBTB20, SLCO4A1, HMGN3, EPHX2,
AOC3, ZDHHC17, TSPAN13, CDS1, KIF20A, COL4A6, NETO2, CD46, HSPA4L, BCL11A, SRGN, GSE1, TLE4, MOB4, CLIC2, PDZRN4, PHACTR2, ARHGAP29, PCLAF, FGL2, PAN2, NXN, MFAP4

Link: https://ncbi.nlm.nih.gov/gene/10800
